Organism: Mus musculus
Source: Enrichr library Gene Perturbations from GEO
Set type: genes differentially expressed after knockdown, knockout, mutation or overexpression of the named gene
Resource: http://www.ncbi.nlm.nih.gov/geo/

Up-regulated or higher (309):
2700099C18Rik, A1cf, Aacs, Abcc3, Acacb, Acadm, Acot1, Acot4, Actg1, Adam11, Adh1, Adh4, Ak2, Akr1a1, Akr1c6, Alad, Alas1, Alas2, Aldh1l1, Aldob, Amd2, Amy1, Ang, Anpep, Ap3m1,
Apcs, Apoa1, Apoa4, Apob, Apoc2, Apoc3, Apoc4, Apof, Apoh, Apol9b, Apon, App, Por, Asns, Tat, Atf5, Atp1a1, Atp2a2, Atp6-ps, Azgp1, B2m, BC089597, Bdh1, Bgn, C1rb,
C1s1, C2, C3, C4b, C4bp, C6, C8a, Canx, Cd164, Cd1d1, Cd74, Cd81, Cebpa, Ces2b, Ces2e, Ces2g, Ces3a, Cfh, Cfhr2, Cfhr4, Cfi, Clec2d, Col14a1, Cp, Cpt1a,
Csad, Csde1, Csrp1, Ctnnb1, Ctsb, Ctsl, Ctss, Ctsz, Cyb5a, Cyp1a2, Cyp2a5, Cyp2c37, Cyp2c50, Cyp2c54, Cyp2d10, Cyp2d26, Cyp2e1, Cyp3a11, Cyp3a44, Cyp51, Dbp, Dcn, Ddx5, Dhrs1, Dmgdh,
Ecm1, Efhd2, Egfr, Eif4a1, Eif4g2, Elovl2, Elovl5, Eno1b, Ephx1, Errfi1, F10, F5, Fbp1, Fdft1, Fdps, Fetub, Fgl1, Fn1, Fth1, Ftl1, G0s2, Ghr, Gjb2, Glul, Gm10768,
Gm2a, Gm6682, Gne, Got1, Gpcpd1, Gpx4, Grn, Gsta3, Gstm1, Gstm2, Gstm3, Gulo, H2-Aa, H2-Ab1, Hamp, Hc, Hdlbp, Herpud1, Hhex, Hipk2, Hmgcr, Hmgcs1, Hnf4a, Hnrnpk, Hp,
Hpx, Hsd11b1, Hsd17b6, Hspa9, Idh2, Idi1, Ifi27, Ifitm2, Ifitm3, Iigp1b, Il6st, Inhbe, Irf7, Irgm2, Itih1, Itih4, Khk, Kng1, Krt8, Kynu, Lcn2, Lect2, Lgals3bp, Lhpp, LOC100048884,
Lpin1, Lpin2, Lrtm1, Ly6a, Ly6e, Lyz2, Malat1, Man2a1, MARC2, Meg3, Mfsd1, Mir692-1, Mir703, Mkrn2os, Mmp12, Msmo1, Msrb1, mt-Co2, Mt1, Mt2, Mtch2, Mtss1, Mug1, Mug3-ps, Mup2,
Mup20, Mup3, Mup6, Mup7, Nat8, Nat8f2, Ndrg1, Npr2, Nr1i3, Hrg, Nrn1, Nsdhl, Nt5e, Nudt7, Oat, Onecut1, Orm1, P4hb, Pah, Papss2, Pck1, Pcp4l1, Pctp, Pcx, Pdia3,
Pgk1, Phyh, Pik3ap1, Plcxd2, Plk3, Pnp, Pnp2, Pon1, Pon3, Ppa1, Ppia, Prdx1, Prodh, Pros1, Psmb7, Pzp2, Rapgef4, Rdh9, Rn7sk, Rnaset2a, Rpl17, Rps12, Rps16-ps2, Rs5-8s1, Rxra,
Saa2, Selenop, Selenow, Serpina1c, Serpina3n, Serpina4-ps1, Serpina6, Serpinb1a, Serping1, Slc13a3, Slc1a2, Slc20a1, Slc22a1, Slc25a39, Slc38a2, Slc39a14, Slc4a4, Slc67a1, Slc6a9, Slc7a2, Slco1a1, Slco1a4, Slco2a1, Xdh, Sord, Spint2,
Sqle, Srpra, Srsf5, Stard5, Steap4, Stmp1, Sult1e1, Tdo2, Tecr, Tgm2, Thrsp, Tkfc, Tlcd4, Tm4sf4, Tmem176b, Tmem97, Tmt1b, Tob1, Tpi1, Tspan31, Tspan7, Ttc39c, Tuba1b, Tuba1c, Tubb4b,
Ubb-ps, Ubc, Ugt2a3, Ugt2b36, Ugt2b5, Vamp8, Vldlr, Xbp1

Down-regulated or lower (291):
Fmo1, Slc25a10, Hyi, Lactb2, Rnf125, Sc5d, Slc22a30, Cyp2f2, Atp5f1d, Tm7sf2, Hadhb, Angptl4, Acsm3, Lpcat3, Rn28s1, Eci2, Dhrs3, Acox1, Sdc4, Creb3l3, Lonp2, Cyp3a25, Gcdh, Elovl3, Cyp4a32,
Gpx1, Pecr, Cyp2j5, Mbl1, Cyp2b10, Slc25a47, Oaf, Cpt2, Tmem150a, Cisd1, Hyou1, Ces2a, Itih3, Me1, Cyp2c70, Park7, Acaa2, Got2, Cyp26a1, Btg1, Gls2, Coq8a, Etfb, Haao, Etfdh,
Hsd17b10, Obp2a, Chchd2, Srebf1, Abcg8, Smdt1, Keg1, Hmgcs2, Fcgrt, Fgg, Pgm2, Hbb-b1, Fmo5, Hsd17b11, Uroc1, Pls3, Fxyd1, Hadh, Nipsnap1, Aldh3a2, Scd1, Hao1, Hsd17b4, Slc27a2, Rpl28,
Akr1c14, Chpt1, Qdpr, Depp1, Igfbp2, Pigr, Acadl, Perp, Dhrs4, Amdhd1, Fpgs, Retsat, Tmem14c, Decr1, Fads2, Hsd17b13, Mdh1, Angptl3, Gldc, Hgd, Gpam, Sgk2, Ces1e, Kmo, Plin2,
Crot, Cyp4a12b, Gapdh, St3gal5, Psmb3, Pex16, Idh1, Dpy19l3, Serpinc1, Mtarc1, Acads, Tymp, Mettl26, Hmgcl, Edem1, Cyp8b1, Rps26, Ces1f, Mlxipl, Slc27a5, Ppp1r3b, Gnmt, Cyp4a12a, Hsd3b5, Erbb3,
Stard10, Cited2, Aox3, Slc25a22, Cyp7b1, Kyat3, Ephx2, Gm5523, Mmd, Ddc, Fermt2, Cox6a1, Dhcr24, Fga, Ndufs1, Nr0b2, Bhmt, Gabarapl1, S100a10, Atp5pf, Hacl1, Lman2, Serpina3k, Eif1, Sfxn1,
Lrp1, Ugdh, Cyc1, Baat, Bcl6, Mfsd2a, Ube2h, Serpind1, Acot12, Gjb1, Ca3, Sephs2, Eci1, Slc25a20, Pfkfb1, Cyp27a1, Sucnr1, Acaa1b, Cpox, Gstk1, Eef1a1, Hba-a1, Ces3b, Pygl, Ces1g,
Acadvl, Agpat3, Coxfa4, Ldha, Aldh1a1, Abhd3, Inmt, Fbxo21, Hsdl2, Abcd3, Cbr1, Cops6, Cyp2c29, Bbox1, Slc47a1, Acbd5, Gm10481, Gstz1, Ndufa10, Agt, Fabp1, Cps1, Ido2, Saa4, Esd,
Tmem19, Oaz1-ps, Ftcd, Abcb11, Shmt1, Suox, Apoc1, Sec14l2, Prepl, Gna12, Slc2a2, Apoa2, Fitm1, Scarb1, Uba52, Hal, Gm4952, Acsl1, Chchd10, Fgb, Cox6b1, Ugt2b1, Aqp8, Ppara, Paqr9,
Glud1, Cyp4a14, Hspa5, Cat, Maob, C8g, Arg1, Aldh9a1, Hbb-bt, Rn18s, Apoe, Serpinf2, Arl6ip1, Cers2, Gck, Cyp2c69, Sigmar1, Glo1, F2, Gstp1, Hadha, Rarres2, Cldn1, Abca8a, Bckdha,
Cdo1, Clpx, Ddt, Ugt3a1, Ppp1r3c, Ndrg2, Cyp4f15, Cyp4a31, Wfdc21, Decr2, Ndufs2, Adtrp, Tomm7, Pttg1ip, Acsl5, Acsf2, Paics, Ebpl, Sqor, Ech1, AI182371, Arrdc3, Ahcy, Rarres1, Kyat1,
Asl, Dio1, Psap, C8b, Gpd1, Abcg5, Ces1d, Rida, Acad11, Aspg, Ndufb11, Ppdpf, Pemt, H2-Q10, Pxmp4, Dcxr

Set: Ppara KO mouse GSE18564 sample 543
Study: GSE18564
